Perturbed factor: Mecp2 (DataSet_11_254)
Species: Mus musculus
Database: KnockTF
Method: differential expression after knockdown or knockout of a transcription factor or cofactor; direction is not given

Most changed genes, in the source's order (200):
Loricrin, Dsp, Perp, Fabp3, Trcg1, Ucp1, Rrp15, Arsj, Hal, Cst6, Hsp90aa1, Skor1, Cacna1s, Myh1, Gfap, Myh4, Mylk4, Otof, Csrp3, Nctc1, Il11ra3, Kcnc4, Myom2, Plekhs1, A930018P22Rik,
Gm7008, Myoz3, Fgf21, Actn3, Rrp12, Slpi, Lmod2, B230119M05Rik, Nup62cl, Pvalb, Xirp2, Rrp1, Krt10, Ppp1r1b, Ngef, Atoh1, Henmt1, Gm20753, Slc47a1, Sgcg, Gm5124, Hhatl, Ky, Krtdap, Dmkn,
Ckm, Atp2a1, Smpx, Klhl31, Mylk2, Casq1, Gm15179, Ccdc160, Sox30, Papolb, Mybpc2, Gm5627, Tnnt3, Kcnd2, Tmem74b, Stmnd1, Sstr4, Muc13, Gucy1a2, Rpl12, Myoz1, Pcdhb2, Myh6, Fzd9, Tssk2,
Mef2b, Pgbd5, Tssk3, Rd3, Fam209, Klk11, Elovl3, Ppp1r3a, Trdn, Trim54, Gpat2, Neb, Samd12, Asprv1, Rpph1, Mb, 3425401B19Rik, Clmb, Slc27a2, Tnni2, Eef1a2, Pdk4, Myo18b, Prss8, 2310008N11Rik,
Kcnip4, Cox7a1, Gm9696, Phospho1, Cpn2, 1700008O03Rik, Tmem171, Htr2a, Sult6b1, Cybrd1, 4930480G23Rik, Trim15, Cldn7, Slc25a34, Dio3, Pcp2, Pappa2, Apobec2, Myocd, Rsph1, Frem1, Dpf1, Hrc, Gabrb1, Rnf208,
Adam32, Nt5c1a, 5730420D15Rik, Arl13a, 4932435O22Rik, Abra, Spdya, Kcnt1, Slc5a11, Pygm, Zdbf2, Calr4, Mypn, Zfp957, Zfp92, Bnipl, Tenm1, Syt4, Gpr3, Galr1, Ift70a2, 4933431G14Rik, Cnksr1, Frmpd3, Pak3,
Mylpf, Bbox1, Rpl3l, Rbfox1, Phf11a, Ttn, Itgb1bp2, Klhl41, Gm13710, 1700047M11Rik, Slc38a4, Tas1r1, Fbxo40, Nrap, D930007P13Rik, Xirp1, Rrp8, Wnt4, Zdhhc23, Guca1a, Myot, Calca, Ptprt, Gja8, Jsrp1,
3110070M22Rik, Acnat2, S100b, Sypl2, Adh6-ps1, Lgr6, Lars2, Smad9, Mybpc1, Nr4a1, Slc6a17, Lrr1, Ccdc146, Pcsk1, Kcnj12, 1700047G03Rik, Clca2, Tekt1, Adam2, Gm16523, Gm11201, Nnat, Lep, Acta1, Pitx3
